# CRCGN014_HEPG2_3H:L07

Organism: Homo sapiens
Source: Harmonizome dataset Carcinogenome Chemical Perturbation Carcinogenicity Signatures
Set type: small molecule perturbation
Association: gene-small molecule perturbation associations by differential expression of gene following small molecule perturbation
Measurement: gene expression by L1000 assay

tryptophan 40.0 um perturbation at 3 h in HEPG2 (Carcinogenome)

Increased expression (38):
MAP7, CYCS, GPATCH8, MINDY1, MAMLD1, HERC6, E2F2, PPARG, MYLK, RAP1GAP, DIPK1A, ABCC5, CCDC86, PLSCR3, PTK2, CHN1, TESK1, DYNLT3, NFKBIE, TIAM1, TGM4, EPN2, COPS7A, NDOR1, GPER1,
SLC18A2, PSMD7, GSTZ1, CDK19, SORBS3, IKZF1, MROH7, ACTL7A, OXT, CATSPERZ, STIM1, H2AP, TRIM66

Decreased expression (20):
- ST6GALNAC2 (ST6 N-acetylgalactosaminide alpha-2,6-sialyltransferase 2)
- CASP7 (caspase 7)
- RPS4Y1 (ribosomal protein S4 Y-linked 1)
- CHMP4B (charged multivesicular body protein 4B)
- LDHD (lactate dehydrogenase D)
- YTHDF1 (YTH N6-methyladenosine RNA binding protein F1)
- GOLT1B (golgi transport 1B)
- CCNB2 (cyclin B2)
- RAI14 (retinoic acid induced 14)
- CSK (C-terminal Src kinase)
- PKIG (cAMP-dependent protein kinase inhibitor gamma)
- CCNB1 (cyclin B1)
- GNAS (GNAS complex locus)
- RRP12 (ribosomal RNA processing 12 homolog)
- ITFG1 (integrin alpha FG-GAP repeat containing 1)
- DERA (deoxyribose-phosphate aldolase)
- GRWD1 (glutamate rich WD repeat containing 1)
- ACAA1 (acetyl-CoA acyltransferase 1)
- RALA (RAS like proto-oncogene A)
- SMG5 (SMG5 nonsense mediated mRNA decay factor)
